Organism: Homo sapiens
Source: Harmonizome dataset NIBR DRUG-seq U2OS MoA Box Gene Expression Profiles
Set type: drug perturbation
Association: gene-drug perturbation associations by differential expression of gene following drug perturbation
Measurement: gene expression by RNA-seq

Increased expression (19):
- RPS2 (ribosomal protein S2)
- SELENOW (selenoprotein W)
- PPP1R14B (protein phosphatase 1 regulatory inhibitor subunit 14B)
- MT1E (metallothionein 1E)
- FTL (ferritin light chain)
- PFN1 (profilin 1)
- SH3BGRL3 (SH3 domain binding glutamate rich protein like 3)
- CHLSN (cholesin)
- RPL29 (ribosomal protein L29)
- TMSB10 (thymosin beta 10)
- TXNRD2 (thioredoxin reductase 2)
- RANBP1 (RAN binding protein 1)
- TAGLN2 (transgelin 2)
- NME4 (NME/NM23 nucleoside diphosphate kinase 4)
- AURKAIP1 (aurora kinase A interacting protein 1)
- ITM2C (integral membrane protein 2C)
- MYO5B (myosin VB)
- CDC42EP1 (CDC42 effector protein 1)
- BAD (BCL2 associated agonist of cell death)

Decreased expression (15):
- MAGED1 (MAGE family member D1)
- RPS28 (ribosomal protein S28)
- RPS3 (ribosomal protein S3)
- MYL6 (myosin light chain 6)
- PMM1 (phosphomannomutase 1)
- RPL18 (ribosomal protein L18)
- LAMTOR4 (late endosomal/lysosomal adaptor, MAPK and MTOR activator 4)
- LAPTM4B (lysosomal protein transmembrane 4 beta)
- UBB (ubiquitin B)
- DDIT4 (DNA damage inducible transcript 4)
- UBE2C (ubiquitin conjugating enzyme E2 C)
- RPS5 (ribosomal protein S5)
- RRM2 (ribonucleotide reductase regulatory subunit M2)
- KRT17 (keratin 17)
- CTSB (cathepsin B)

Set: AA-31-YE07_0.1uM
Dose=0.1uM, Chrysin, Apoptosis Inducers;Breast Cancer-Resistant Protein (BCRP;Antiinflammatory Drugs;ABCG2) Inhibitors;Antioxidants targeting ABCG2, HSD17B10, HSD17B7, HSD17B2, HSD17B8, HSD17B6, HSD17B12, HSD17B11, HSD17B14, HSD17B13 (Novartis, 5281607)
Link: https://pubchem.ncbi.nlm.nih.gov/compound/5281607
